# STAT3 ACTVATION MOUSE GSE21060 CREEDSID GENE 3063 DOWN

Organism: Mus musculus (genes given as human orthologs)
Source: ChEA3 benchmark signatures
Content: genes that go down after a single transcription factor is knocked out, knocked down or overexpressed (GEO study)

Genes (142):
ABCG5, ABCG8, ACMSD, ACSL4, ALDH1B1, APBA1, ARRDC3, ASIC5, ASNS, ATCAY, BCDIN3D, BCL9, BTBD16, C2CD4A, CAMK2B, CCNF, CD19, CDIP1, CIART, CITED2, CLEC2D, CLK1, COX20, CPLX3, CRY2,
CRYGB, CTH, CTSK, CYP17A1, CYP1A1, CYP1A2, DBP, DDIT4, DEFB1, DHTKD1, DIO3, DQX1, DRC9, DUSP1, EDC3, EIF4EBP3, ERLEC1, ETNK2, ETNPPL, F11, FAM227B, FAP, FGF21, FRMPD1, G0S2,
G6PC1, GATA3, GLS2, GLT1D1, GNMT, GOT1, GPR150, GPRIN1, GPT, GSTT2, GTF3C2, HAL, HSD17B6, HTATIP2, IFNA2, IL22RA1, INSIG1, KCNK5, KLF15, KRT31, KRTAP5-1, LEPR, LPIN1, LPIN2, LUC7L3,
MAFA, MAFB, MAP2K6, MFSD2A, MIR192, MIR224, MIR29C, MIR378A, MIR532, MYCN, NOCT, NTSR1, OTOS, P2RY4, PDHA2, PER1, PLK2, PPARGC1A, PPP1R3C, RASGEF1B, RGS7BP, RMDN1, RNF39, RSPH1, RTP3,
SAT2, SCN5A, SEC22C, SERPINA9, SERTAD3, SESN2, SLC15A2, SLC15A4, SLC25A32, SLC35G1, SLC44A5, SLC45A2, SLC46A3, SLC6A12, SLC7A2, SMAD7, SNAI2, SNORA20, SPATA17, SPATA2L, SPRR2B, SULT1D1P, SULT1E1, SULT6B1, SYT2,
TEX36, TFF3, TIPIN, TMEM25, TMEM86B, TNP1, TOB1, TOB2, TSC22D3, TSKU, UBE2U, UPP2, USP2, ZBED5, ZBTB25, ZFAND4, ZSCAN12
